CPC002 HCC515 24H-mebendazole-10.0
Homo sapiens, Enrichr library LINCS L1000 Chem Pert

Set type: genes differentially expressed after treatment with a drug or compound
Resource: https://clue.io/

Up-regulated or higher (33):
- NOSIP (nitric oxide synthase interacting protein)
- CYP2E1 (cytochrome P450 family 2 subfamily E member 1)
- ALPK3 (alpha kinase 3)
- PPARG (peroxisome proliferator activated receptor gamma)
- CDK17 (cyclin dependent kinase 17)
- EMC7 (ER membrane protein complex subunit 7)
- ZNF443 (zinc finger protein 443)
- CCR9 (C-C motif chemokine receptor 9)
- PPID (peptidylprolyl isomerase D)
- ATRX (ATRX chromatin remodeler)
- EPHA3 (EPH receptor A3)
- APBB2 (amyloid beta precursor protein binding family B member 2)
- OXCT1 (3-oxoacid CoA-transferase 1)
- PMPCA (peptidase, mitochondrial processing subunit alpha)
- IFNA2 (interferon alpha 2)
- ADSL (adenylosuccinate lyase)
- GNAT1 (G protein subunit alpha transducin 1)
- CLASP2 (cytoplasmic linker associated protein 2)
- SH3BP5 (SH3 domain binding protein 5)
- EIF2B3 (eukaryotic translation initiation factor 2B subunit gamma)
- BCR (BCR activator of RhoGEF and GTPase)
- CLDN7 (claudin 7)
- SZRD1 (SUZ RNA binding domain containing 1)
- ALDH3A2 (aldehyde dehydrogenase 3 family member A2)
- DRAM1 (DNA damage regulated autophagy modulator 1)
- FAS (Fas cell surface death receptor)
- FRS2 (fibroblast growth factor receptor substrate 2)
- ANO2 (anoctamin 2)
- PNLIPRP2 (pancreatic lipase related protein 2 (gene/pseudogene))
- ELP4 (elongator acetyltransferase complex subunit 4)
- COL18A1 (collagen type XVIII alpha 1 chain)
- DYNLL1 (dynein light chain LC8-type 1)
- PODNL1 (podocan like 1)

Down-regulated or lower (62):
ABHD6, AKTIP, ANKRD12, ATOSB, B3GNT3, BMAL1, CALM1, CCDC91, CD81, CDC14A, CDKN1A, CHL1, CHRNA4, CLEC7A, CLN3, CNOT3, CNOT8, COPS7B, CRB1, CTRL, DPYSL4, EHD2, EIF4A1, EIF5A, EMX1,
ETF1, GAPDH, GFAP, GFRA3, GJD2, GLRX, GNG5, GOLGA2, HUNK, ICE1, ITCH, KCNK5, KIF17, KIR3DX1, KLHL9, KPNA3, LAIR1, MAP2K5, NPHP4, NR4A3, NRSN2, NRTN, P3H2, PLEKHH3, PPFIBP2,
PPIA, PRKCI, PSORS1C2, QTGAL, RANBP9, RASGRP2, RRN3, SHTN1, TCF12, TMEM267, TRAM2, ZNF768
